Organism: Homo sapiens
Source: Harmonizome dataset LINCS L1000 CMAP Chemical Perturbation Consensus Signatures
Set type: small molecule perturbation
Association: gene-small molecule associations by differential expression of gene following small molecule perturbation
Measurement: gene expression by L1000 assay

Increased expression (173):
FOXN2, CSF1R, PRG3, DDIT3, IL17RA, IFIH1, TTC23, ANXA13, BDH1, NTSR2, ABCD4, PIK3C2B, GPBP1L1, NDUFA1, RNPS1, PHF21A, TEX2, SUMO1, RALA, PLCH1, H2BC3, CEP350, GOLGA8H, TNFRSF11A, FOXO4,
PRRC1, CHST5, TPP1, HEXA, ATP6AP2, ATP6V1B2, CANT1, DLST, LYVE1, PRG2, ANKHD1, SPSB3, ITGB5, EOLA2, LUZP4, USP18, RIGI, MAX, BRD2, TDRD7, TAS2R1, GDPD2, ZDHHC11, WIPF2, PARP2,
MTF2, NXF3, NDUFV1, PLEKHM1, APOBEC1, AKR1A1, ZNF862, IL6R, PSMD3, HSD17B2, CLEC2B, CUL3, CLCA1, ERCC4, HSP90B2P, WIPI2, FAM163A, SPINK4, USH1C, KIAA0930, ATG16L1, EAF2, RIMBP2, ATP6V0A1, ZNF224,
REEP4, FAM53C, WAPL, UGT2B15, KATNA1, FGD6, EFCAB14, ZNF394, SARAF, SAFB2, SMG8, EFNA1, ZNF75D, CCDC71, TRAF6, TMEM164, SLC38A1, BBX, DR1, LRRC37A3, SP100, SYF2, GRN, EXOC6B, TNFAIP8,
FICD, CHMP2A, C1orf115, DIAPH2, RNASE3, LINC00623, MYB, FLT4, ZNF263, FARP2, GCC1, VEZT, KDM5A, PEX2, CORO7, MOGAT2, SUPT5H, NKRF, CCR2, PNRC1, EGLN1, GAL, FLRT1, NDUFB8, R3HCC1L,
MMP28, PPIP5K1, GPR157, WDTC1, ARHGEF6, ZNF646, FAM117A, UBN1, ATG13, MINPP1, STK25, CCNF, DCAF11, SEMA6D, FABP2, FBXO21, RNF115, GOLPH3L, USP29, AIFM1, ATG4A, SIGLEC1, ABCC5, NDUFA3, ASIC2,
HAND2-AS1, ZCCHC2, MFHAS1, IST1, GGNBP2, FAR2, TSPAN5, ERP44, STX1A, CCNT1, OXTR, ADAP2, IP6K1, CCDC28A, CHAT, CDK11A, EOLA1, RNASE2, KLK1, PIN4, OAZ2, ZNF148, SNX11

Decreased expression (227):
NKX3-1, MAL, TACSTD2, NOTCH3, MUC1, PRRX2, PTPRU, LYPD3, MFAP2, PDS5B, ITGB1, MSMB, ELN, KAZALD1, BMPR1B, DDX21, DUOX1, S100A2, COL5A1, ADAMTS2, YWHAZ, PTGES, KRT17, OSBPL10, GADD45A,
CCNE1, HTR5A, SLPI, FXYD3, KLK2, URB1, FZD1, NEFH, ALDH1A3, PRKD1, CRISPLD2, GREM2, CCDC92, PRR4, RAB25, WDR3, COL4A1, FAT4, CTPS1, NCBP3, PITX1, TRIP10, TEAD3, BYSL, TPM1,
VGLL1, MAGEA3, PYGO1, ZNF239, UPK2, KRT19, TGFBI, PGGHG, KLF12, ALPL, STATH, SRR, UPK1B, CPLANE1, PXDC1, PLA2G5, OTOF, EIF4E, TRO, RANBP1, LOXL2, CHRD, GPX7, KPNA3, SMAD6,
CYP26B1, ALPP, SMAD7, PBX2P1, SCRN1, ABCA11P, MXRA8, CD7, KLK3, COL13A1, HCN2, NXN, BARX1, COL3A1, CCDC102B, VWA1, C3orf18, HSPB6, ID1, CYREN, CLIC3, SLC22A4, IL36A, TASP1, KRT12,
SMTN, PAK1IP1, SKI, KL, PARN, POLR1E, GAST, TPM4, OLFML3, LBR, SYNDIG1, GZMH, NUAK1, LDHA, CD244, PDLIM7, FRAS1, WFDC1, SRSF3, ENAH, HSPB7, TPTE, TSR1, FAM149A, MAGEA12,
GABRR1, FGR, PRB3, EHBP1, CRIP1, KRT16, TLE2, EYA2, SIM2, SMYD5, CUL7, GALE, SCN5A, FOXF2, DIMT1, SLC22A7, TGFB1I1, VEGFA, RRP15, APOBEC3A, TIMCC, MAP2K4, KIF5C, PTPRCAP, ST3GAL1,
DDX52, GRSF1, HPN, POLR3D, KRT13, GAS2, CLIC1, JMJD7, RARA, KRTAP1-1, KCNQ4, SFN, SMCHD1, RHOD, COL6A3, PSEN2, UXS1, AQP3, TRPV4, AKAP12, STX10, ADGRL1, SLC25A32, LPO, POSTN,
SPOCK3, GBP1, ASMTL-AS1, NEUROD4, TMC7, DIRAS2, KRT6A, ZNF132, SMYD2, IGF1R, PXDN, SPRR1A, EPCAM, ROCK2, MATN3, GOT2, CDH11, HLA-DRA, CD8A, IBSP, PTP4A3, EPS8L2, KHNYN, ADGRA3, FOLH1B,
STK39, ACTR3, DLX6, DCLRE1C, CLCF1, MAGEA4, CHD3, KAZN, FHL2, TRDMT1, RASL12, ZNF276, ADCY3, WNT11, EVA1B, IGFBP3, FEZ1, HES1, EMP1, AQP5, LRRC32, TENM1, SCN1A, FN1, EDNRA,
SPRR2B, MAP4K5

Gene set: BRD-K99755021
